Perturbed factor: PTPN14 (DataSet_03_357)
Species: Homo sapiens
Database: KnockTF
Method: differential expression after knockdown or knockout of a transcription factor or cofactor; direction is not given

Most changed genes, in the source's order (499):
APCDD1L, DSCAML1, NPPA, MT3, GJB6, ACTC1, MFAP4, CAMK2A, OAS2, FAM135B, ELN, CACNA1A, DAAM2, POU2F3, MYCN, SLC34A2, TMEM132E, HTRA3, PAQR9, KCNG1, HLA-DQA1, CDH1, KCNF1, TNNC1, MYBPC2,
IFI44L, NTN4, CIMIP5, LMO2, LEFTY2, SLC35F4, MYH11, LMOD1, VCAM1, KIT, ASCL1, CAMK2B, CDH11, CLDN5, TIMP4, C10orf90, KIAA0040, ACTG2, IL10RA, NRK, LAMB3, GFAP, AGT, IFITM1, PTGDS,
ENTREP1, HYDIN, IGSF9, LHFPL4, LOC400940, C12orf42, KCNH3, DLL3, CHST8, PCSK1, TP53I11, ELAVL3, DUSP15, NUPR1, MMP1, TMEM179, OAF, C14orf132, ACTA1, ENTREP2, GTSF1L, NMNAT3, SLC35F3, HLA-DPB1, CXCL14,
NPTX2, NID2, KRT16, ARSI, HLA-DRB5, PMP2, CPNE5, GFRA3, GGT3P, SLC7A4, IFNE, SIRPB1, RGS6, IP6K3, PI15, MARCHF1, ALG1L1P, B3GAT1, DUSP26, GRM2, PTP4A3, RAMP1, PSD2, HLA-DMB, CD180,
CA7, PLAAT4, LGI2, LIX1, HLA-DRB1, HLX, NGEF, PAPPA, TRPV4, CPNE4, EEPD1, C1QL3, CNDP1, PTH1R, RASGEF1B, TUSC1, CCN4, EMID1, C6orf118, LOC375196, COL10A1, LRRC32, PCDH7, KDR, NELL2,
ADAMTS18, CHODL, DHRS3, KCND3, NKAIN1, HLA-DPA1, ZNF467, STXBP5L, SPARCL1, UNC5A, SYT17, DMD, ARHGAP40, CYLC2, GRAP, GRIA4, KCNJ8, MIR4324, SPMIP8, TTC23L, ELF3, HECW2, PKDCC, SVEP1, FXYD5,
GSC, CPA6, L3MBTL4, STC1, CRYAB, NDRG1, NRTN, ANGPT1, PDE1A, SSPOP, NRG1, HLA-DQB1, BMP7, MIR17HG, ACVR1C, CMYA5, NME1-NME2, CCDC74A, GPR158, FGD5, ERBB4, SPDYA, NPPC, CLDND2, CPXM1,
AMPD3, ARMC3, SNORC, CALR3, COL4A6, FAM133A, FAM66A, GALR3, HTR6, KCNK4, PRRT4, RAC2, RGS7BP, SLC16A5, TMSB4Y, FLG, LRRN4, SH2D3A, PGBD5, PITX3, SYT6, HLA-DRA, CASQ1, SCGB3A2, FAM167A,
MFAP5, PGCKA1, PDE3A, CA12, CCIN, TNFSF18, TRPA1, GNAZ, HLA-DRB6, HSD11B2, CSNK1E, CCND2, CLEC18A, TSPAN19, ABCC6, IL23R, PPP2R2C, SEMA3D, SLITRK1, CAMK1D, C3orf70, GPR183, CCDC74B, ERBB3, C22orf15,
CHRM5, CHST15, CLDN20, COL17A1, DGKG, EDA, ELOVL2, GCNT4, LRRK1, PDGFRL, ROPN1L, RTN4RL2, SLC5A12, SNORA71A, SYN3, TMPRSS2, ZNF556, SLC18A1, PKNOX2, PRSS33, CDH15, LAPTM5, GALNT3, TNFRSF1B, ARHGDIG,
SNORA81, HS6ST2, CYGB, PKP1, SLC16A8, DGCR5, HAP1, CNKSR1, DNAH12, SLC12A3, ZNF826P, FST, ADAM23, IGFBPL1, SMOC1, ARC, C11orf21, KCNMB1, SLC49A3, SPEF2, TMEM100, SCN1A, ANGPTL1, CPS1, BEAN1,
QPCT, CCNA1, CFAP206, SMPX, RBPMS2, IFIT1, B3GALT2, PTPRU, ASB14, KCNJ5-AS1, ECSCR, EID3, H2BC26, IDI2, NCAN, TLR5, TMEM37, WBP11P1, ZNF300P1, IGFBP4, GADL1, COL14A1, EPPK1, BATF3, OAS1,
ELOVL3, EML6, PDZD4, PRKCZ, P2RX5, KLF17, NHSL2, RCSD1, ADAM11, CFAP276, CRYBA2, CYP27A1, GRIN2B, HIPK4, MGC16275, PCDHA11, TESC, PTPRN, VEPH1, ADD2, OVGP1, PITX1, C2orf72, ST8SIA5, EPAS1,
MDFI, ITGB3, TEX56P, CPA5, DUOX1, H3C12, SNORD67, ADAMTS3, NDRG2, TRPV2, MGC16025, ISG20, HGFAC, FAM43A, CD24, PLCB2, SYT4, MAPK15, EPSTI1, FNDC11, PPCS, PRR18, CD74, SLC24A2, CITED1,
HTR2A, HES5, PRR16, BAALC, KIAA1755, ACOX2, ARHGAP24, CST6, GDF6, DNAH9, CA14, LRRTM3, ABLIM3, ANGPTL6, APOA1, C2CD4D, CMTM5, CRYBA1, DNAJB7, F10, FAM201A, FGD3, FXYD2, GPR85, IL11RA,
ITGA1, KCNA3, KIF12, KL, LRGUK, LTA, NAP1L2, NDST4, NLRP1, NXPH3, CIMAP1D, OTUD7A, P2RX6P, PDIA2, PLSCR2, PTPRM, RAP1GAP, RASL10A, RPL13AP6, SNORA22, SNORA49, SRRM3, TSPAN7, TUBB1, XG,
CNIH2, C11orf87, RIMBP2, C5orf46, SEMA3F, ASS1, LZTS1, CDSN, MAN1C1, GOLGA7B, FIGNL2, RAPGEF3, CDH5, STOX2, SCUBE2, STING1, PLPPR5, SPSB4, DPP6, RASL11A, LOC100129931, NUDT10, OLIG2, RRM2, FLRT1,
MATN4, ADPRH, REEP1, COMP, ACOT4, ST3GAL6, GAL, PCOLCE2, PPP1R14C, TSPAN11, ALDH1A1, C9orf50, DTX4, OPRD1, LINC01235, ZP4, TMSB15A, ETV4, GPR19, SLC15A3, CITED4, DGCR6, OLIG1, ADAMTS16, CDK15,
CFH, FHIT, HSPA6, IGLL3P, LOC100133920, POU5F1B, THEMIS, ALOX5, RTN1, THSD4, INSM1, CFAP90, SERINC2, B4GALNT3, GOLGA6L9, ZNF804A, SERPINA3, RIPK4, FRMPD4, FAM81A, CYRIA, HAPLN2, MC5R, SIGIRR, ZMYND10,
DHH, NKX6-1, HEY2, ABTB3, ROBO2, CSF1R, MLXIPL, SYCP2L, DNM1, VIPR2, SNCB, SOX8, NEFM, ADAMTS1, CRTAC1, SULT1C4, TSGA10IP, MACROD2, CBFA2T3, ADAMTS14, CDH3, GPR156, ETNK2, ALCAM
